CPC005 MCF7 24H-bntx maleate-10.0
Homo sapiens, Enrichr library LINCS L1000 Chem Pert

Set type: genes differentially expressed after treatment with a drug or compound
Resource: https://clue.io/

Up-regulated or higher (122):
HNF4G, OGFRL1, ACTG1, LOXL1, PKP3, CBX3, HSPA13, SLC22A1, ATP5F1D, CDH15, PLCE1, AASS, CEP76, ATP8B3, CLN3, GPR107, ANXA4, BSPRY, AKAP9, KNL1, ENSA, NUP62, CACNA1I, CCL25, SPPL2B,
SPACA9, CCDC59, CYLD, AGGF1, CREBL2, CLU, GAA, PTK2B, AP2S1, AKAP8L, IL21R, LINC00115, HOMER2, KIAA0319, PTMA, HFE, NOSIP, C2orf42, C11orf71, PPP6C, PHGDH, ZNF586, COBL, AQP1, LAP3,
ANKRD6, ATRAID, ANKRD12, NREP, FBXL12, POU5F1P4, HSPH1, GMPPA, EDEM3, PRCP, SYNGR3, DNAH9, FBXO21, ENDOU, DHPS, XYLB, DDX56, HRC, GRM1, FNBP1, ATP2B4, BTN2A2, NUDT7, DICER1, KIRREL1,
HNRNPF, BNC2, MPIG6B, HERC6, SNX6, GABRB3, CTRB2, CAPZA2, CRKL, CCR9, CAT, CFH, CD99, MPC2, HMX1, REEP5, CENPS, EP300, MIA2, G6PC2, CEP68, HNF4A, HSP90B1, FSCN1, OTULINL,
KLHL21, GPR22, STIMATE, IGHM, BAP1, DCTD, NOX4, CALM3, NUSAP1, PMVK, C5, UBQLN2, AKR1B1, JPT2, HNRNPAB, TLCD3A, ARL4D, RITA1, IGF2R, RAP2A, C1QA, EPHA3

Down-regulated or lower (104):
CNIH1, LINC03124, FUBP1, ZSCAN12, COA1, OXCT1, RRN3, ALDOB, IFT81, MBTPS1, EIF1, ELK4, HROB, GUF1, ZNHIT6, PRKACA, CD86, CACNG1, GPR161, WIPF2, BMP3, GAR1, CLEC5A, TBC1D13, ABCC6,
LSR, ACOX1, CAPN2, DAXX, MARS1, DDX27, DNAJC6, CTTN, TGFBR2, ZNF79, BMP7, CDC14B, BAD, MTCL1, EMC9, WDR83OS, DSP, ACSL1, CAPN9, DPT, CNOT4, GUCY1A2, RALB, CD7, IGHM,
LPCAT4, ASAP3, CDC16, GRK3, ZNHIT2, FEN1, ALDH9A1, AASDHPPT, IL6ST, GFI1B, CRYBB1, CD84, CDK2, EFCAB14, KIFBP, ISL1, NPRL3, DNAJC4, ARL6IP4, APRT, IPO13, GPD2, SOS2, CALR, ABCC8,
FBRS, NRCAM, ATP2A3, ACTB, ZNF132, DUSP3, ATP6V1D, ARHGAP35, ASMT, ADCY9, DNAJC9, IGFBP1, CDH2, CES3, CLCN7, NRF1, ADAM5, DEGS1, ANKHD1, PPP6R3, BTN3A1, PTGDR, GNPAT, CD47, TRIM2,
STAT5B, ASB1, CXCL2, COPB2
